Organism: Mus musculus
Source: Enrichr library SysMyo Muscle Gene Sets
Set type: genes differentially expressed in disease samples or models against controls
Resource: http://sys-myo.rhcloud.com/

Down-regulated or lower (252):
Nxt1, Cc2d1a, Aamdc, Bckdk, Abca2, Myh9, Arid1a, Mbd3, Magoh, Pgs1, Tars1, Memo1, Adamts7, Sympk, H2-D1, Nomo1, Gm11627, Hspa1a, Fam98b, Mafg, Stard8, Plgrkt, Mrps12, Fsd2, Enho,
Borcs6, Zfp219, Lamtor2, Ergic3, Grap, Jpt1, Rbm38, Bmp1, Cpsf1, Nrbp1, Ybx2, Plxnd1, Rex1bd, Man1c1, Itga7, Tmem160, Ipo13, Nfkbil1, Syvn1, Ncdn, Git1, Lrp4, Poldip2, Caskin2, Cnpy4,
Tnxb, Csnk1g2, C1qa, Ramp2, Pi4ka, Flnc, Tcf21, Notch3, Pank4, Zfp768, Ints1, Paf1, Snd1, Vegfb, Daglb, Kcnk3, Tapbp, Anxa6, Septin4, Nudt8, Zfp740, Scrn2, Actr1b, Map1s, Pfdn4,
Nfya, Lgmn, Lgals9, Atf5, Anxa5, Alpk3, Dgat2, Ripor1, Stat5a, Lypd8l, Scand1, Dmpk, Mrpl24, Esyt1, Slc26a6, Arhgef10l, Gadd45a, Eif1b, Rpl26, Grwd1, Phldb1, Ncor2, Selenon, Atp5mj, Ppp6r1,
Lrsam1, Upf1, Ift43, Fam20c, Ndufaf5, Ltbp4, Polr2j, Slc4a2, Cfdp1, Agap3, Arrb1, Lingo3, Csf1r, Mmp15, Cdc34, Uaca, Dysf, Prmt1, Ncapd2, R3hdm2, Vamp5, Imp3, Sec24c, Csnk2b, Eef1akmt1,
Lrrc20, Fkbp8, Ptpn18, Pkd1, Mrps6, C1qc, Tcf3, Atg16l2, Rps6kb2, Camk1, Tesk1, Cope, Man2a2, Cyth4, Cdk4, AW112010, Nt5c, Pdlim4, Eeig1, Gata4, Coa3, Npepl1, Tmem14c, Cd83, Ss18l2,
Abhd17a, Hras, Chpf, Puf60, Kifc3, Smim11, Vps16, Phlda1, Dmap1, Dctn1, Cd74, Map7d1, Nod1, Morn2, Ndufb11, Rgma, Klhl30, Psmg1, Usp21, Gtf2f1, Btbd2, Ehbp1l1, Carns1, G0s2, Fermt3,
Phkg1, Ctdnep1, Eif2b4, Ppp1r12c, Ssna1, Wdr83, Mgrn1, Ctsd, Tmem250, Cited4, Msl1, Gtf3a, Mtres1, Slc25a34, C1qb, Zmiz2, Tfpt, Aamp, Sbf1, Sipa1l2, Dlgap4, Afap1l1, Dmac1, Hhatl, Fam193b,
Icmt, Lztr1, Scarf1, Pfkm, Mfn2, Smox, Hsp25-ps1, Cry2, Sec31a, Tmem256, Ctsz, Mtln, Acyp2, Mief2, Podxl, Cops9, Golga2, Srsf9, Nme6, Med21, Ctdsp1, Nkx6-2, Hadha, Slc2a4, Hspb2,
Zswim8, Ankrd40, Htra2, Thy1, Lmf1, Fam110d, Pprc1, Nid2, S100a9, Atg4d, Hspe1, Samd1, Skic2, Slc35f6, Banf1, Sf3b5, Zfta, Plod1, Cluh, Pxk, Uqcr10, Jarid2, Pf4, Mylk4, Exosc8,
Timm13, Polr1h

Gene list: MGS946 Murine age8wk heart exercise induced cardiac hypertrophy v control GSE18801
Study: GSE18801
